# CPC006 PC3 24H-nsc 23766-160.0

Organism: Homo sapiens
Source: Enrichr library LINCS L1000 Chem Pert
Set type: genes differentially expressed after treatment with a drug or compound
Resource: https://clue.io/

Up-regulated or higher (21):
- INTS9 (integrator complex subunit 9)
- CRYGB (crystallin gamma B)
- NOS2 (nitric oxide synthase 2)
- CTSL (cathepsin L)
- POLR2I (RNA polymerase II subunit I)
- NCR1 (natural cytotoxicity triggering receptor 1)
- MAGOHB (mago homolog B, exon junction complex subunit)
- PROM1 (prominin 1)
- ANKRD34C (ankyrin repeat domain 34C)
- CDC45 (cell division cycle 45)
- SLC27A3 (solute carrier family 27 member 3)
- DNMT1 (DNA methyltransferase 1)
- YME1L1 (YME1 like 1 ATPase)
- LIMK2 (LIM domain kinase 2)
- PRR14 (proline rich 14)
- ITGB1BP1 (integrin subunit beta 1 binding protein 1)
- QKI (QKI, KH domain containing RNA binding)
- SYT12 (synaptotagmin 12)
- IGF1R (insulin like growth factor 1 receptor)
- CHRNA2 (cholinergic receptor nicotinic alpha 2 subunit)
- IL13RA1 (interleukin 13 receptor subunit alpha 1)

Down-regulated or lower (17):
- CCDC33 (coiled-coil domain containing 33)
- MTF2 (metal response element binding transcription factor 2)
- HADHA (hydroxyacyl-CoA dehydrogenase trifunctional multienzyme complex subunit alpha)
- OPLAH (5-oxoprolinase, ATP-hydrolysing)
- HDGFL3 (HDGF like 3)
- HLF (HLF transcription factor, PAR bZIP family member)
- AHSG (alpha 2-HS glycoprotein)
- DNAI2 (dynein axonemal intermediate chain 2)
- AKT1 (AKT serine/threonine kinase 1)
- RNMT (RNA guanine-7 methyltransferase)
- ATP2A3 (ATPase sarcoplasmic/endoplasmic reticulum Ca2+ transporting 3)
- CDKN2D (cyclin dependent kinase inhibitor 2D)
- GRN (granulin precursor)
- LAMP5 (lysosome associated membrane protein 5)
- HLTF (helicase like transcription factor)
- C2 (complement C2)
- ADH5 (alcohol dehydrogenase 5 (class III), chi polypeptide)
